Organism: Homo sapiens
Source: Enrichr library LINCS L1000 Chem Pert Consensus Sigs
Set type: genes differentially expressed after treatment with a drug or compound
Resource: https://maayanlab.cloud/sigcom-lincs/#/Download

Up-regulated or higher (248):
ABCB1, ABHD6, ACAT2, ACSL1, ADAT1, ADH1C, ADH5, ADK, AFM, AIF1, ALCAM, ALDH1A3, ALG6, ALG8, ANGPTL2, ANPEP, ANXA1, ANXA3, ANXA6, APOBEC3B, AQP9, ARHGAP15, ARHGDIB, ARL6IP5, ATP5MG,
AUTS2, AZGP1, BASP1, C1QA, C3, C9, CALML5, CASP1, CAST, CCNG1, CCR7, CD14, CD163, CD48, CD81, CDC20, CDKN2A, CEACAM5, CEACAM6, CFB, CHD7, CLDN10, CLDN4, COA3, CPA3,
CPB1, CRABP1, CRP, CSF3R, CXCL14, CYP2A6, CYP2J2, CYP3A4, DBI, DDX21, DEPDC1, DHCR24, DHCR7, DLK1, DNAJB6, DNMT3B, DRAM1, DTX4, EAF2, ECM1, ENPP4, EPHB2, ERGIC2, EVI2A, F12,
F3, FADS2, FAM3C, FASN, FKBP11, FSTL1, FXYD5, GABRE, GABRP, GALNT10, GALNT6, GGH, GNAS, GOLM1, GPR37, GRIA2, GRWD1, HABP2, HAT1, HES1, HINT1, HMGB2, HMMR, HOPX, HOXA5,
HOXB2, HOXB6, HSD11B1, HSPA6, HSPA8, IARS2, IDI1, IFI6, IFIT2, IFITM1, IFITM2, IFITM3, IGFBP4, IMPA2, IMPDH2, INSIG1, IQGAP2, ITGAV, JUND, KIF20A, KRT18, KRT19, KRT23, KRT7, LAPTM4B,
LAPTM5, LECT2, LGALS1, LIMCH1, LMNB1, LMO2, LMO3, LRRC17, LSM5, LST1, LUM, LY6E, LYN, MAGEA3, MAGEA6, MAN2A1, MARCKS, MB, MCM2, MCM5, MCM6, MDK, MEIS1, MEX3D, MGP,
MICALL1, MLC1, MMP11, MMP7, MPZL2, MRPL15, MRPL22, NCF4, NDFIP1, NEFH, NME1, NMI, NMU, NNMT, NPC2, NPM1, NRGN, NYNRIN, OSBPL8, OXR1, P4HTM, PCLAF, PDGFC, PDZK1, PEA15,
PFDN5, PLA1A, PLAAT4, PLAC8, PLAT, PLIN2, PPBP, PTTG1, PUM3, RAB13, RBM34, RBP1, RFTN1, RGL1, RGS4, RND3, RNF130, RPA3, RPS4Y1, RUNX3, SAMSN1, SATB1, SC5D, SCARB2, SCD,
SCG5, SDC1, SEL1L3, SERPINA1, SERPINA6, SHMT1, SKP2, SLC2A5, SLC38A4, SLC4A4, SLC5A6, SNAP25, SNRPG, SOX11, SPARC, SPDEF, SPINK2, SPP1, STAB1, STK10, SUPV3L1, TACC3, TACSTD2, TAGLN, TAPBP,
TEX30, TGFB1, THBS1, THBS2, THYN1, TIAM1, TIMM8B, TIMP1, TIMP3, TKT, TMEM165, TNFSF10, TNS3, TOP2A, TPBG, TSPAN4, TST, TXNDC9, UBE2C, UGT2A3, UGT2B28, UQCRQ, WASHC4

Down-regulated or lower (245):
P2RY14, CCND1, SIK1, CBX7, BTG1, SLC7A11, GNAI1, MAN1A1, CKB, RNF167, PER1, KCTD9, AHI1, CSTA, DRC9, ZNF264, NPAS2, CD3E, HIC2, WFDC1, COL14A1, LYZ, JAG1, RASA4, LAMA3,
FABP5, RNH1, PDLIM2, EPS8, EML1, NIPSNAP2, DIPK1A, ZKSCAN1, SOX17, CD1A, NDRG1, IKZF1, CREBL2, GPM6B, DES, CYFIP2, ABCC5, POU4F1, FAM53B, PDE4D, MED1, ELOVL4, DMD, PFKL, TPPP3,
TESC, SLC39A14, CXCL3, CD1E, MMP3, IFRD1, AOC3, SCML1, CDKN1A, ABCG1, COL21A1, ZNF266, KDM3A, MID1, AREG, ZNF177, CCN3, CHMP6, NID2, KLK11, SUSD6, PIN1, COL18A1, SMTN, SLC6A15,
MMP12, CD1B, AEBP1, CXADR, OFD1, CSGALNACT1, HOXC6, SERPINI1, CST3, SERINC5, CCDC86, BPGM, IL6R, TPM2, SEMA3C, PLXDC1, TNFAIP3, GALC, KLHL21, ADAMTS1, FXYD2, TENT5A, GSN, GRB7, SLC6A8,
ZNF430, VAMP1, TBC1D8, CXCL8, COL6A3, LHFPL2, TGFBR3, CNN1, CCNL1, ASXL2, CCNG2, KMT5B, SELE, COG7, MYLK, ITGA6, EGR3, CRIP1, OSBPL3, HSPG2, LTB, TUBB2A, GAS6, TSPAN8, CCL20,
KYNU, TOB1, KIF5B, SLC4A1, MNS1, CDH17, AOPEP, PPP1R3C, PSAT1, FOSB, RALGPS1, AKAP12, SHC1, FKBP14, GULP1, SERPINA3, MT1M, NFATC3, BMP6, SRPX, CDKN2C, ITM2A, E2F2, XK, CD93,
COLEC12, FBXL12, CD200, FKBP1B, CHAC1, IDH3A, PRPF8, CFD, ADIRF, CD1C, MCAM, RGCC, CA12, STXBP1, ZNF91, IGFBP2, DEFB4A, STOM, SRC, TMEM255A, EDNRB, STC2, COX7A1, SLC1A4, GJA1,
LILRA4, PRF1, RAB11FIP1, SNCA, SERPINA5, ACADVL, CD2, MAOB, BRD2, MEX3C, METRN, QPCT, ACTG2, CXCL5, FHL1, ANKRA2, MX1, INSR, TWF1, ELANE, SQOR, TRH, VEGFA, STX16, CCL13,
TSPAN7, ZNF394, ASNS, CXCL1, STC1, HEPH, BTG2, THBD, PAN2, AKAP8L, NELL2, AGPAT5, MYCL, ALAS2, GSDMB, SELENBP1, PBK, ARL4A, GPX2, DEGS1, P3H2, EGR1, XPO7, BTG3, ATF4,
CNOT4, SERPINB5, MYH11, ALDH5A1, NR4A2, PCOLCE2, DOK5, USP7, KLF4, TFRC, BIK, COXFA4L2, RAI2, AKIRIN1, LEF1, ENGASE, PER2, TSPYL5, EDNRA, CXCL2

Set: EVP-6124
